Gene set: HILPDA
Organism: Homo sapiens
Source: Harmonizome dataset CM4AI KOLF21J CRISPRi Gene Perturbation Atlas
Set type: gene perturbation
Association: gene-gene perturbation associations by differential expression of gene A following perturbation of gene B
Measurement: gene expression by RNA-seq
hypoxia inducible lipid droplet-associated.  (NCBI Entrez Gene Database, 29923)

Increased expression (164):
CCDC87, UCP3, CSH2, MYBPC3, TNFSF14, TNK1, HES7, PCDHB1, PON1, CD160, FGL1, MAGEA3, BTC, HCRTR1, SPINK6, ARPC1A, KLRK1, UCP1, KCNJ5, DMRTC1B, SGCA, HIC1, ITIH2, HMX3, LARP4B,
MPO, ADH6, TAS2R13, LGR5, KIF2B, FSCN2, C1orf141, PTGFR, SLC23A3, TUBB1, OLIG2, TRH, SLC26A1, MAP3K7CL, LIN9, SOHLH1, YIPF7, ZNF726, ELFN2, PHF24, NARS1, KASH5, WDR97, DIPK1C, GARIN5B,
CTXND1, H4C11, C17orf113, NOTCH2NLB, SPATA31H1, DNAAF1, OR1C1, HSPA6, SLC6A4, TNFRSF13B, LOC124906892, RAET1E, RAET1G, PRB4, NR1I3, CXCL17, LRIT3, NHLRC4, AWAT1, CELA2A, C7, IL1R1, ZAR1L, GDF7, TMEM276-ZFTRAF1,
TPRX1, ITGAD, TCP11X2, KCNF1, SULT2A1, SLC6A14, OR2AK2, TAS2R50, CDHR5, BTNL9, CDH19, FATE1, EHF, YEATS2, HAMP, MAGEA2B, RPA4, CLEC4D, KCNN4, ART1, GSDMC, FKBP1C, MGP, NAT8, NXF2B,
MOBP, C8B, HLA-DQA2, TBX1, RELB, COL6A5, PATE4, RAB40AL, PPP1R14D, LRRC32, KRTAP21-2, PIK3C2G, CYP2C19, ANKRD2, MSLN, TMEM156, CEACAM20, INVS, ASCL1, GRIK5, NLRP5, ANXA8, RP1, ABRA, TAS2R43,
GPR78, ACSM1, COL11A2, TBC1D28, OR5A1, RGR, PSORS1C1, BTBD16, SLITRK6, VASH2, PPDPF, CES3, C2CD4D, DND1, KLRF1, OTOF, PCDHGA2, BMP3, PCDHGB1, ADCK1, STEAP2, SOHLH2, TIAL1, ZNF248, MARCHF9,
MUS81, RPRD1A, ATF7, MRPL30, ZDHHC2, GNGT1, MRPL17, SLC25A25, OR52A1, ESYT1, IL11RA, ABRACL, NUDT16, NKAIN3

Decreased expression (117):
- NPAP1 (nuclear pore associated protein 1)
- TNFSF4 (TNF superfamily member 4)
- ABCA4 (ATP binding cassette subfamily A member 4)
- NPY (neuropeptide Y)
- TPH2 (tryptophan hydroxylase 2)
- CYGB (cytoglobin)
- CD38 (CD38 molecule)
- SETD1B (SET domain containing 1B, histone lysine methyltransferase)
- NELL1 (neural EGFL like 1)
- REC114 (REC114 meiotic recombination protein)
- ZBED6 (zinc finger BED-type containing 6)
- NAT16 (N-acetyltransferase 16 (putative))
- ABHD1 (abhydrolase domain containing 1)
- MTSS1 (MTSS I-BAR domain containing 1)
- ARL11 (ARF like GTPase 11)
- LDHC (lactate dehydrogenase C)
- FYN (FYN proto-oncogene, Src family tyrosine kinase)
- SPDYE11 (speedy/RINGO cell cycle regulator family member E11)
- AP5S1 (adaptor related protein complex 5 subunit sigma 1)
- NTRK2 (neurotrophic receptor tyrosine kinase 2)
- COL19A1 (collagen type XIX alpha 1 chain)
- TMEM171 (transmembrane protein 171)
- GPR75 (G protein-coupled receptor 75)
- RNF44 (ring finger protein 44)
- GFAP (glial fibrillary acidic protein)
- COX7A1 (cytochrome c oxidase subunit 7A1)
- TNIP3 (TNFAIP3 interacting protein 3)
- UNC45B (unc-45 myosin chaperone B)
- BIRC3 (baculoviral IAP repeat containing 3)
- WDR54 (WD repeat domain 54)
- LCN15 (lipocalin 15)
- SCN10A (sodium voltage-gated channel alpha subunit 10)
- TBPL2 (TATA-box binding protein like 2)
- MBOAT4 (membrane bound ghrelin O-acyltransferase MBOAT4)
- LIMCH1 (LIM and calponin homology domains 1)
- H4C12 (H4 clustered histone 12)
- AGXT2 (alanine--glyoxylate aminotransferase 2)
- IL40 (interleukin 40)
- TMEM40 (transmembrane protein 40)
- RPL22 (ribosomal protein L22)
- MYH7B (myosin heavy chain 7B)
- TRPT1 (tRNA phosphotransferase 1)
- OR52P1 (olfactory receptor family 52 subfamily P member 1 (gene/pseudogene))
- RNF227 (ring finger protein 227)
- NTN5 (netrin 5)
- CLEC4C (C-type lectin domain family 4 member C)
- TMED1 (transmembrane p24 trafficking protein 1)
- RAMACL (RNA guanine-7 methyltransferase activating subunit like)
- IL17REL (interleukin 17 receptor E like)
- HILPDA (hypoxia inducible lipid droplet associated)
- RGS10 (regulator of G protein signaling 10)
- KLK3 (kallikrein related peptidase 3)
- PNPLA5 (patatin like domain 5, triacylglycerol lipase)
- KDM2A (lysine demethylase 2A)
- FAM240C (family with sequence similarity 240 member C)
- GLOD5 (glyoxalase domain containing 5)
- LOC124906010 (uncharacterized LOC124906010)
- GPRC6A (G protein-coupled receptor class C group 6 member A)
- MINAR2 (membrane integral NOTCH2 associated receptor 2)
- ANGPT1 (angiopoietin 1)
- TRPC3 (transient receptor potential cation channel subfamily C member 3)
- HMGCL (3-hydroxy-3-methylglutaryl-CoA lyase)
- CDC6 (cell division cycle 6)
- ZBTB16 (zinc finger and BTB domain containing 16)
- MASP2 (MBL associated serine protease 2)
- PRKD2 (protein kinase D2)
- TKT (transketolase)
- COL5A3 (collagen type V alpha 3 chain)
- TTF1 (transcription termination factor 1)
- ATAD2 (ATPase family AAA domain containing 2)
- SMARCA2 (SWI/SNF related BAF chromatin remodeling complex subunit ATPase 2)
- LYSMD1 (LysM domain containing 1)
- PAH (phenylalanine hydroxylase)
- COL7A1 (collagen type VII alpha 1 chain)
- CLDN20 (claudin 20)
- NUP58 (nucleoporin 58)
- CIRSR (corepressor of RBPJ and splicing regulator)
- CALCB (calcitonin related polypeptide beta)
- OAF (out at first homolog)
- CPEB3 (cytoplasmic polyadenylation element binding protein 3)
- HDDC2 (HD domain containing 2)
- SLCO2A1 (solute carrier organic anion transporter family member 2A1)
- ITGA6 (integrin subunit alpha 6)
- CPSF4 (cleavage and polyadenylation specific factor 4)
- KCNH6 (potassium voltage-gated channel subfamily H member 6)
- MAMSTR (MEF2 activating motif and SAP domain containing transcriptional regulator)
- ZNF253 (zinc finger protein 253)
- NUDT17 (nudix hydrolase 17)
- POLR1G (RNA polymerase I subunit G)
- ZNF564 (zinc finger protein 564)
- PLAAT5 (phospholipase A and acyltransferase 5)
- CCDC63 (coiled-coil domain containing 63)
- TTC1 (tetratricopeptide repeat domain 1)
- ACAN (aggrecan)
- TPTE2 (transmembrane phosphoinositide 3-phosphatase and tensin homolog 2)
- GSTM4 (glutathione S-transferase mu 4)
- NUP188 (nucleoporin 188)
- BCL7B (BAF chromatin remodeling complex subunit BCL7B)
- EFCAB6 (EF-hand calcium binding domain 6)
- FABP7 (fatty acid binding protein 7)
- PCP4L1 (Purkinje cell protein 4 like 1)
- ODC1 (ornithine decarboxylase 1)
- CSDC2 (cold shock domain containing C2)
- GTF2A1L (general transcription factor IIA subunit 1 like)
- SLC41A2 (solute carrier family 41 member 2)
- GPX2 (glutathione peroxidase 2)
- SCYL2 (SCY1 like pseudokinase 2)
- CHSY3 (chondroitin sulfate synthase 3)
- JKAMP (JNK1/MAPK8 associated membrane protein)
- SERPINI1 (serpin family I member 1)
- GNPAT (glyceronephosphate O-acyltransferase)
- CEP112 (centrosomal protein 112)
- ARHGAP18 (Rho GTPase activating protein 18)
- IFT56 (intraflagellar transport 56)
- STRADA (STE20 related adaptor alpha)
- LMNTD2 (lamin tail domain containing 2)
- TUBB4A (tubulin beta 4A class IVa)
